Organism: Homo sapiens
Source: Enrichr library LINCS L1000 Chem Pert
Set type: genes differentially expressed after treatment with a drug or compound
Resource: https://clue.io/

Up-regulated or higher (34):
ITCH, CEP85, CACNG5, BRD3OS, AASS, TMEM106C, KLK13, DCTN5, CACNA1I, CHRD, PIGF, SH3BP5, GM2A, CEP135, PTK2B, ADCY9, ATF4, C6orf62, DKK3, PRKCI, CEP290, CACNG4, PTPRC, RFC2, NRTN,
GAPDH, FAM149B1, APOA1, SHTN1, CREB1, KXD1, LRCH1, ATOSB, INTS3

Down-regulated or lower (38):
ZNHIT6, FBXO9, EHD1, PKLR, AMACR, PIN1, IPO13, TBXA2R, LRPAP1, PLCB3, ACOX3, WSB2, KRT12, ZNF783, ASPH, ZNHIT2, BTBD7, CCKBR, ZNF79, NALF2, CALHM2, REEP4, CPNE3, STAMBP, RECK,
DLGAP1, ARHGAP12, PGM5, CAPZB, GTPBP8, AOX1, CMPK1, JMJD7, KLHDC8A, PLEKHH3, IFNA2, SOX11, WNT7A

Gene set: CPC018 HT29 6H-tyrphostin b44, (+) enantiomer-10.0
